AKT1.CHEK1.GSK3B.LCK.MAP2K1.MAP2K2.MAP2K7.MAPK1.MAPK11.MAPK12.MAPK14.MAPK8.PRKCA.RAF1.ROCK1.RPS6KB1.SGK1 CVD001 HEPG2 24H:BRD-K18787491-001-05-2:13.141
Homo sapiens, KEA3, L1000FWD kinase drug targets library

Content: genes that change under drugs that target the kinase (L1000)

Genes (433):
QKI DUSP5 PLLP HYOU1 TNFRSF12A GSTZ1 CLDN8 HPRT1 STAP2 H2BC9 CCL20 HS3ST3A1 STON1 MYL9 TSKU TRIB1 TMEM47 SOD2 GPM6B ICAM1 CBS HOXB2 FEZ1 LGALS8 ID2
GCLC PERP LMO2 SLC52A2 GRAMD2B STXBP2 CD9 RRAS2 ST6GAL1 HSP90B1 AKR1C3 LAPTM5 PIH1D1 CPOX BABAM2 PLBD1 PTP4A1 ATP9A ABAT FEN1 RRM2 TUBB6 SAMD4A HLA-C NRCAM
NAV3 DSP TEX2 FOSL2 F13A1 DKK1 SORBS3 CHMP2A RDX HECA GSPT1 CADM1 EDNRB TNFAIP2 ASAP3 SELENOW DCXR IFITM3 CALU ECT2 POLR3K HLA-G DERA CASP6 ALDH7A1
NCK2 KMO TNFRSF11B CAT SHOC2 PLXNC1 MMP12 FABP4 VNN1 STK39 SERINC5 TSPAN7 IRS2 MICB IPO4 ZG16 XPOT BID NUPR1 CHP2 PCK1 RBKS SSR1 KRT18 NGRN
LPAR2 VAT1 OPTN DEGS1 DYNLL1 GBP2 TNFRSF10B RFNG CCL4 MAB21L2 ALOX5 VOPP1 HLA-DQA1 ABCB6 ECHDC3 TIMM9 ACSL1 ALDH6A1 EPHX1 NMT2 SSR3 H2BC5 PRDX2 RETREG2 ATP2B1
ZNF586 MFAP2 AHNAK2 ABHD4 BBIP1 TSPAN8 SORBS2 AKR1C1 PADI2 ADM TFPI SLC47A1 AKR1B10 ADGRG1 TAGLN IGFBP5 DAG1 UCHL1 SERPINE2 PGK1 COL6A3 PLCB1 S100A8 H2BC8 VCAN
ZSCAN18 HACD3 OLFM4 FGFR1 GFOD1 BMP4 CYP4F3 FZD5 UPF3A SLC35G2 LST1 CCN1 TM4SF1 CASP1 HMGCS2 NPR3 GPM6A NIBAN1 AP3S2 TFPI2 CD52 TBC1D5 HSD11B2 GSTM3 TACSTD2
SDF2L1 CST7 R3HDM2 CXCL14 HSPA8 INPP1 SLPI ARL6IP5 SRI PLA2G2A DHRS7 GPER1 ATAD2 COL1A2 ADH1C KRT15 FOSL1 SMAP1 HMOX1 MMP9 CD53 CDC42BPA NFIL3 TERT PITPNB
CEBPA BBOX1 MLPH DDC TCEA2 SLC16A3 MYH10 OSBPL1A TPBG TSPAN12 KRT6A PALMD PNP GSTA4 GTF2IRD1 ASPH SLC4A4 PHLDA1 CD44 TRIM22 AQP3 CANT1 PLAT MTFR1 MEIS2
FABP1 AGR2 IER3 COCH ACSL3 AMIGO2 PKD2 TLCD3A MANF CEP68 ENO1 EIF2S1 KRT6B RBPMS LDLR SLC43A3 MT1M GABBR2 TMX4 STC1 ABHD2 AKR1C2 SIAH1 PDCD4 NSDHL
S100A11 IKZF1 FAH SATB2 NCOA1 ETV5 CEMIP ST6GALNAC2 EGR1 CRYAB AMZ2 RUBCNL ABCA8 CBR4 CA8 PRUNE2 HLA-B SPRY4 NCOA2 RASA1 LIF IL27RA CDH1 IMPA2 TP53I3
GAS1 EZH2 TMT1A UQCRC1 SPTAN1 DUSP22 ERGIC2 ZBED2 TMC5 CAST SPRED2 SULT2A1 GPX4 ELK3 ASS1 LMO3 SLC26A3 ALDOA CCND2 TCN1 PDZK1 BDH2 GPRC5A CTSE PPP1CB
PNN STXBP1 IFI6 DACH1 RHOBTB3 MAFF PTPN6 ID1 WASF3 TNNT1 IFNG OLFML2A ACAT1 CRAT MCFD2 SPINT2 MVP PBX1 F8 ID4 SQLE GLDC KIF14 ADAM28 GRWD1
EPB41L2 ICAM2 TGFBR2 AARS1 CEMIP2 MAN1A1 PLPP1 BIK SFRP1 TFAP2A SELENBP1 SERPINA3 GPX2 AQP8 NIPSNAP1 ZW10 RPP25 TNC MAF CA12 CDC45 FTH1 MS4A12 PDIA4 ISG20
GSTA1 ALDH1L1 ZNHIT6 ST6GALNAC5 CLDN18 SPEN HOXB6 VIM KCTD12 TENT5A TNFSF10 SPRY1 COL1A1 PTP4A3 PPFIBP1 ENPP2 NCAM1 TFF2 HMGA2 NDUFV1 SLC16A6 FLI1 CEACAM7 HES1 GALNT6
UGT2B17 HBD BSG SLC3A2 IL10RA DUSP6 SLC12A2 PAPSS2 SERPINA1 ALDH3A2 ENC1 PHLDA2 GLUD1 DCBLD2 DEFB1 POU4F1 GDPD5 HMGB3 CES1 TCFL5 MATN3 BHMT2 PMP22 CTSH SOX11
CRELD2 TSPAN4 EPB41L4B ATF5 RARRES1 ETV4 PFN2 NPRL2 SURF1 TIMP1 COG2 PTPRO MYRIP KDELR3 SLC26A2 PDLIM3 EPHA2 ATP8A1 CLCA4 PHYH DDAH2 JAG1 JAM3 SULT1C2 ADH1B
MFAP5 FILIP1L CDC6 GPX3 ADCY7 DTL SPRY2 IFRD1
